Gene set: BRD-K00717406
Species: Homo sapiens
Database: Harmonizome dataset LINCS L1000 CMAP Chemical Perturbation Consensus Signatures
Set type: small molecule perturbation
Association: gene-small molecule associations by differential expression of gene following small molecule perturbation
Measurement: gene expression by L1000 assay

Increased expression (279):
RRN3 TBX4 ARF1 ZPR1 RHOA OR6A2 FXR2 TXNRD1 PICALM EIF1 ZNF174 GM2A ZNF34 FBXW11 CNR1 VLDLR NARS1 ARCN1 LIPG ZFAND5 CALCB TOP1 FCHSD2 WAPL AHCTF1
SAMHD1 DDAH1 CTAGE1 ITGB1BP2 NUDT7 GRIA2 RBBP6 CCNA2 TAF5 ARF4 KISS1 ADAMTS7 PLEK2 CCDC88C COL4A1 PANX1 IL33R MED17 PAPPA2 RAVER2 PARP8 WARS1 EPRS1 B4GALT3 DNAJA1
RAB6A HSPA9 HLA-F AFF4 CDK17 PSIP1 TFE3 EPB42 CREBBP ZBTB11 ANKRD34C BPGM FCN1 CHD2 XYLT1 ZNF468 APLP2 HSPA5 PPP2CA SH3GL2 SMARCA2 DIO1 CSRP1 FBXO28 PGF
ERCC6L NPVF CCND3 PPBPP2 YRDC SRPRA KLHL18 EXOC6B TAP1 DIAPH1 FNBP1 PSG3 HBBP1 TTC13 ARK2N CDK13 H2BC12 VCL UBE2G1 CHST2 TUBB6 APC C9orf78 NMBR ETV7
GALNT3 SPEN TTC28 DIAPH3 NXPE3 ZNF574 KCNB1 KIAA1549L CHRM2 ZNF263 CEBPB ARHGEF12 MEF2D ZRSR2 PEX6 PDZD7 CD47 ATG10 RNF38 RNPS1 MARK3 NIPBL CUTA SNRK PSG6
NR4A2 FUBP3 BRAP STAT1 STIM1 ACO2 SLC4A1 STK38L CCDC47 TMED5 RAB7A KDM6A ITGAM TULP2 ESM1 BCL2 CYP2A6 SIGLEC6 RCOR1 AVL9 FMOD DGKI RGN SLTM SMCHD1
P3H2 SPATA2 GNA14 NSUN7 IFNA16 SLC3A2 PSG9 DMWD IL1RAPL1 AQR MCAM UBE3A CNNM4 CUL3 IFRD1 REN TEX15 PRDM4 TLK2 MGAM FXYD6 RIPOR2 GYPA ACTL8 GRIA4
CTNNAL1 URB2 UBP1 ZNF365 RAP2B SAP30L ADCYAP1 CHML TAS2R16 KDM5A NUP153 ASCL3 CDR2 FLT3 MAGEC3 ALAS2 MTHFD2 TOPORS MYO1F HLA-G PPP1R15A SCN2B NCSTN TSBP1 MYBPH
HSPA12A SPRY4 ZNF473 ATP2C1 EEF2 ADAMTS1 BEAN1 ZNF250 FAM110B JAK1 GNE SORL1 PAM NTNG1 CYP3A4 UBE2Q1 SERPINB7 KCNMB1 ITGA9 PEA15 PCNX4 SLCO1B1 CDH13 N4BP1 BIRC2
ST8SIA3 ROBO4 ZNF287 STAM SENP6 PLAC1 PARK7 TRPC6 GPRC5D ALDH8A1 SYPL1 DDX60 ELL2 MORC3 ICE1 TMEM39B CDC34 LRRC59 P2RY13 CHST8 FTCD CA10 EPHA7 CAPN6 RPS28
TAF5L ATF7IP ZBTB10 SLAMF1 BMP5 RIC8B IL24 CXCL9 NELL2 MAP2K1 ITM2B MTOR SLC22A1 MYL4 PI3 FEZ1 PFDN2 EPS15L1 MYL12A DOCK5 VAMP1 OTOR KANK1 SPTA1 GOLPH3
CDKN2D KDR KCNJ3 BNIP3

Decreased expression (283):
MAN2B1, LSM6, DUSP22, NUP93, CIRBP, GTPBP8, CHMP6, SREBF1, B4GAT1, FAM174B, VPS72, EFNA3, CYBC1, NFYC, LAGE3, NDUFC1, MXD3, EML4, RNFT2, EDN2, CHKB, NUDT6, AMDHD2, SLC35E3, TMEM134,
ELAC1, RWDD2B, CTDSP2, COMMD4, GINS1, TARBP2, NINJ1, KCNK1, TRNAU1AP, MYCBP, TJP3, EFHC1, MMP11, MIS18A, RTL8A, COPZ2, BMERB1, TMEM14A, HMG20A, ZFHX2, DNAJC22, TAF6L, DECR1, MMACHC, CBY1,
HOXC6, NBR2, MYRF, PRPH2, BEX1, MTG1, MUTYH, OXLD1, SKIC8, RAB29, DMAC2L, VIL1, EPO, PRSS12, KRR1, CLMN, BDH2, RBPJL, UBL4A, ALPI, ZFHX4, SMAD3, GADD45G, PPIC, MED28,
FGB, RPS26, RBX1, ARHGAP4, PPCS, CIB1, HAUS4, GSTO1, GFUS, SGK2, IDH3G, IFNGR2, EFNA4, JMJD7, MOK, UEVLD, DCAF7, GALK1, RARRES1, ST20, ASCC1, LRRC61, YJU2B, GLB1, NUP85,
TTLL3, SMARCE1, KIF26B, ACADS, PPIEL, CAMKMT, DGUOK, PLIN1, MTUS1, TCIRG1, NSMCE4A, SOBP, OR51E2, PNPO, PIK3C2B, POLDIP2, DMC1, CDK4, PLD2, MDM2, PDHX, RMND1, PGS1, CHAF1B, TUBA4B,
TSPAN31, MXD4, SSH3, LPCAT3, ABCA7, RTL8C, BCL2L11, TREH, SEPTIN8, POU2F2, ANKZF1, RAB13, SCMH1, ORMDL2, PAFAH1B3, PDXK, HOXC4, LYRM9, RAPGEFL1, SGSM2, DNAL4, PFDN5, NEIL1, PPP6R2, NOS3,
SAP30BP, SLC3A1, TIA1, SEMA6B, GPS1, POLR2H, HOXB9, MZT2A, SNUPN, LIMK2, AP4M1, RNF170, GLP1R, FABP6, MAP3K12, B4GALT7, KLHDC4, EPB41L1, TP53I3, NDUFB3, MRPL58, MT1E, VBP1, DNASE1L1, CFH,
ZNF587, HPS5, FAAP24, CLDN15, ARF5, SGCE, IL22RA1, WDR73, LYRM2, SPIDR, RBMX2, NT5C, TBXAS1, PLXNB1, MTCH2, ZBTB16, TOMM22, TOE1, ZNF821, NIF3L1, STON1, PTGIR, APOBEC3F, DSPP, PARD6A,
MRPS7, NGRN, TNK2, VPS54, SLC15A1, OSGEP, COA3, CYP3A5, BBS4, RPL10, PLA2G6, PLEKHA1, RPA3, SMARCD3, PMPCB, PMF1, WDR41, ANAPC10, ATP5MC2, LARGE1, AKR1A1, MECP2, RNF141, PKD2L1, CXADR,
EXOSC4, USP39, CBARP, LRCH4, ZNF133, IPO9, NUBPL, DNPEP, CSAD, CBX6, NKIRAS2, TBC1D8, COA1, PLCB2, PAN2, NT5DC2, CSTPP1, TERT, P3H4, RPS6KB2, OPLAH, IGF2BP3, SEMA4G, SPAG7, FASTK,
FANCA, MR1, ERH, BTBD1, IRAK4, MAGEA3, SLC24A1, ZMYND8, ORC2, ERAP2, CLK2, S1PR4, NKX6-1, SDHC, CYB561, AP1G2, AP1B1, TBC1D16, PIK3IP1, SLC16A8, CCDC85C, PKLR, TFDP2, CCL17, GATA4,
IKBKG, SYNGR2, PRKAG1, RHO, PLEKHS1, CFD, SDHAF3, ZNHIT3
